Set: KCNA7
Species: Homo sapiens
Database: Harmonizome dataset LINCS L1000 CMAP CRISPR Knockout Consensus Signatures
Description: potassium voltage-gated channel subfamily A member 7 (NCBI Entrez Gene Database, 3743)
Link: https://ncbi.nlm.nih.gov/gene/3743
Set type: gene perturbation
Association: gene-gene associations by differential expression of gene A following perturbation of gene B
Measurement: gene expression by L1000 assay

Increased expression (250):
PAK1, SIRT3, SERPINI1, KRT19, AOC1, IFITM1, SELENBP1, CD69, LTF, EFHD1, GLUL, SELENOP, THAP12, CD200, CHKB, TXNDC9, NRGN, DCK, GZMB, PHYH, CLNS1A, FAR2, SCP2, YWHAH, ANPEP,
PCNA, ARPP19, TARBP1, GJA1, HS2ST1, APOBEC3G, BPGM, HILPDA, GCA, ZNF277, CLCA1, B3GNT2, GDI2, LPAR6, CPQ, SPINT2, NIPSNAP2, AKAP7, GALNT3, SNAP25, CETN2, POLE2, ZNF22, AKR1C3, PTGER4,
NUP37, PCP4, CCL4, EAPP, BIN2, PLGRKT, TMEM126B, POSTN, LSM1, VEGFA, EVI2A, ECI2, PRF1, LTA4H, CXCL11, LDB2, TSPAN7, RGCC, GNAS, AAMDC, PTPRO, PSTPIP2, GZMA, SDHAF3, UQCRC2,
VAV3, PPP3CB, MGAT4A, SUMO3, DCUN1D4, ACE2, IMPA2, PCLAF, CD2, MCM6, SLC14A1, UBE2N, DDHD2, ITGAE, ATP5F1C, CADPS2, PLCB1, EPCAM, STK38L, SSX2IP, IL2RG, ADA, ALG8, RASGRP1, DPYD,
TNFAIP8, TMEM14A, MPP1, ZG16, ATG5, COPS4, MAP2K6, VCAM1, SATB2, PSMD10, SMAGP, ADRA2A, ACSF2, DET1, PDCD10, GNAQ, PIP5K1B, GALNT12, GPR65, ACAT1, SAMSN1, LIPT1, RGS10, ENPP2, MRPL42,
CALML4, FCER1G, EFEMP1, TRAPPC3, VSNL1, MRPL48, C1GALT1, STEAP1, HMGB3, RIMS3, SH3YL1, DLGAP5, RCN2, SLC15A2, CLDND1, TSPAN1, SLC2A3, LGALS2, BNIP3L, PTPRN2, CD8A, MAD2L1, TWSG1, RAB23, FCHSD2,
PRKCQ, SLC2A5, FXYD3, FAM171A1, ADK, MXRA7, SORD, FABP1, MDFIC, SELENOF, CCDC85B, TGM2, SUB1, B3GNT1, PCK2, WFDC2, RCAN1, NFE2L2, GUCY1B1, GPR183, FGL2, TMEM267, GSTA4, ZNF204P, GLO1,
FAM3C, ARMCX2, RPA3, BTBD8, AMACR, COMMD10, CA11, RNF130, NME4, MELK, ASH2L, SGPP1, KLF10, ENO2, HCP5, DIPK1A, SYT1, FGFR3, ENPP4, GALNT11, SMYD2, STK26, TMEM168, IDH3A, FCER1A,
PAAF1, CRYL1, SULT1B1, HPRT1, NPTN, DNAJB9, VRK1, MNDA, RHOB, BEX1, ABHD10, TPK1, TAL1, SLC3A1, LACTB2, F8, SMCO4, RNF41, CTSZ, LYRM9, NME5, PLEKHF2, APOBEC3B, SLC12A5, ABI1,
PITPNC1, NTS, CCNA2, RNASE6, IFITM2, RSL24D1, CRYM, AMD1, SI, HAUS4, ERCC8, SH3BGR, HMGN4, CLEC4A, PLTP, AHCYL2, FGGY, TOX, TSPAN6, RGS4, MRPS33, SCRG1, MAPKAPK5, ADPRM, IFNG

Decreased expression (249):
HSPA1A ZNF160 MGLL EIF5A IRS2 CXCL5 FABP4 ZNF721 L1CAM SERPINB5 NOTCH2NLA LCP1 FBXW12 STK10 KLK11 HAUS2 NEAT1 SPON2 CD55 TFPI2 DOCK9 CRISPLD2 IKBKE TRIM29 ZNF611
LOXL2 GUSBP3 ATP8B1 IFI6 TRIM16 ECM1 SKIC2 CRK USP22 GNG11 S100A2 PAPSS2 CALML5 KLK10 CEBPB PRR11 SLC12A2 ROBO1 FILIP1L KRT17 LIMCH1 MTUS1 HSPB8 ACSL1 KRT14
SYNM INPP4B AMIGO2 DNAJA3 ZNF91 RBM26 SLCO3A1 VWF RUNX3 KLF6 CDKN1A SUPV3L1 DIP2A PIEZO2 PCDH9 SCAND1 PAEP PERP PLPP2 CLU MMP3 GAREM1 TIMP1 PELI1 PLEKHM1
THBS4 AZGP1 SPINK1 KRT23 MBL2 SGK1 KLK7 MAP7 PTPN13 RELB SEC61A1 MCAM RRAGD NAV2 HOXC6 TENT5A BHLHE41 MVP ZMYND8 GTF2H3 IGHMBP2 ARHGAP29 DDX21 RRP12 PRKCSH
AKAP12 POLR1B RFTN1 PLXNC1 SOWAHC CPS1 ANO1 DSG1 SCUBE2 RGS5 IER5 COL7A1 TMEM45A CCL20 PHLDA2 NUDC TPD52 KLK5 GPX2 HEY1 SLC7A11 UPP1 SNAI2 TAOK1 SDC1
DCT DCHS1 STIP1 PEG10 CTSA AKR1C2 FN1 CRP TXLNA PDZD2 SAFB2 BAG3 TFAP2C ENAH PLEC CAV2 AKR1C1 ITPRID2 CLCN7 NUAK1 PKD1P1 MAGEA3 DSC2 ITPR3 C3
CCL19 ZMYM2 HSPB1 SEMA3C BCAP31 SPRR2B HMGCS1 PYGB GADD45A ACTN4 SUSD6 AP3D1 DUSP7 CAST OXTR CPM ITGA3 NPIPA1 RHOBTB3 TUBA4A LONP1 HMOX1 SWAP70 ELF1 LYPD3
TP63 TSPO MNT PLIN1 ACKR1 SLC75A1 CALML3 ABLIM1 ADIPOQ GNA11 IRS1 COL6A2 PRRC2C CYB5R1 SLC43A3 DNAJC12 MAP2K7 PHLDA3 TIMP4 HELLS PHC2 RHCG NBPF10 TRIM14 E2F2
TMEM63A HOXD1 WDR13 SAFB IGF1R CNPY3 SARAF C4BPA SERINC5 PSMD2 IVL SPRR1A KLF5 PXDN CCNL2 IL7R DYNC1H1 EEF1A2 TRIO PLXNB2 SH2B2 FOXO1 S100A7 BASP1 ETFB
APOD TNFRSF10B NCOA3 CEBPA MAFG PMP22 SQSTM1 IRAK1 IL6R FZD10 GDF15 IL11 JUP BAG6 S100A11 ALDH3B2 YTHDF1 SFRP1 NPEPL1 PLEKHA5 OSMR LMNA SLC39A6 SRM
